Gene set: MAPKAPK3
Organism: Homo sapiens
Source: Harmonizome dataset LINCS L1000 CMAP CRISPR Knockout Consensus Signatures
Set type: gene perturbation
Association: gene-gene associations by differential expression of gene A following perturbation of gene B
Measurement: gene expression by L1000 assay
mitogen-activated protein kinase-activated protein kinase 3. This gene encodes a member of the Ser/Thr protein kinase family. This kinase functions as a mitogen-activated protein kinase (MAP kinase)- activated protein kinase. MAP kinases are also known as extracellular signal-regulated kinases (ERKs), act as an integration point for multiple biochemical signals. This kinase was shown to be activated by growth inducers and stress stimulation of cells. In vitro studies demonstrated that ERK, p38 MAP kinase and Jun N-terminal kinase were all able to phosphorylate and activate this kinase, which suggested the role of this kinase as an integrative element of signaling in both mitogen and stress responses. This kinase was reported to interact with, phosphorylate and repress the activity of E47, which is a basic helix-loop-helix transcription factor known to be involved in the regulation of tissue-specific gene expression and cell differentiation. Alternate splicing results in multiple transcript variants that encode the same protein. [provided by RefSeq, Sep 2011] (NCBI Entrez Gene Database, 7867)
Link: https://ncbi.nlm.nih.gov/gene/7867

Increased expression (249):
RPS4Y1, LCN2, CXCL8, CSRP3, EIF1AY, MX1, JCHAIN, PTPRZ1, SFRP1, KLK11, GAPDH, TCN1, S100A9, ARID4A, HACD3, BAX, S100A8, H2AC6, KDM5D, FEZ1, LAMP5, LSP1, MDK, GPM6B, KLK10,
AOC1, DLST, KRT13, S100B, IL1RN, C7, RELB, GCNT3, CXCL1, CTSS, CD48, PI3, OAS2, LYZ, MX2, FGFR3, SORL1, DHRS2, SPRR3, PKIA, CYP27A1, PHLDA1, IFI44L, HERC5, POU2AF1,
GYPC, S100A12, CSGALNACT1, FKBP1B, MAL, AK4, GLDC, BST2, LYPD1, LXN, ANXA3, ALDH1A3, OLFM4, CXCL5, PIP5K1B, FABP5, MUC4, GAS7, FCN1, ATP10B, ISG15, LMNB1, IFI44, PLBD1, COL6A2,
TMEM100, AKR1B10, MUC5AC, HPGD, SLC37A4, CYP4F3, TPBG, PDGFRA, ITM2C, CEACAM6, RELN, DCHS1, CALB1, MUC16, NAMPT, GPM6A, MARCKS, BCL2A1, CEACAM1, LGALS3, FGFBP1, CASP1, TNFSF10, ALDH3A1, RGS20,
GPX2, HNRNPA0, CCR7, REG1A, LEPR, TMEM14B, DDX11, KDELR3, CXCL12, ELOVL2, DLGAP5, NAT1, REG3A, ALOX5, IFI6, CEACAM7, COL6A1, IFITM1, IGFBP4, ARPP19, PLP1, BMP7, DUOX2, CCNB2, IFIT1,
STK10, CFI, COL11A1, MCUR1, UPK1B, SPARCL1, CCNB1, PCCB, RFC2, KLK12, ZFP36L1, FOXG1, MAT2B, PLCB1, AURKB, ALDH3B2, EIF5A, PTCH1, TMPRSS4, SRPX2, GATM, CCNA2, IRF9, BNC2, CAMKK2,
CORO2B, IRF4, LGALS13, IQGAP2, GLI2, NR3C1, ETS1, ERAP2, HTRA1, TFPI2, HMMR, HSD17B2, DKK3, PWP1, FKBP11, CD9, HMGCS2, PIK3CD, TCL1A, CEACAM5, SLC23A2, SOX10, LY6D, XPO7, HBB,
HMBS, GAP43, MME, KLRB1, SLC6A14, COG5, FKBP10, RNF144A, SERPINB3, AP1S1, SPON1, COPS7A, EIF5, ARPC3, CLTB, PCSK1, BTN3A3, NRIP1, ADRA2A, ATF3, PRDX4, KLK13, ISG20, VNN2, FABP7,
TAC1, FCGR3B, F2RL1, ST6GALNAC2, TMEM106B, MMP8, PKIG, CYP2J2, PEX2, SEMA3A, VCAM1, MRPL20, TSPAN6, GPR171, TSPAN13, RHOBTB3, CD200, EOLA1, HSPA1A, EOLA2, TP53TG1, CASP10, COL5A2, DHRS9, IFI27,
IRF1, DET1, LEF1, TMOD1, TMED9, PDIA3, SAR1B, DHRS3, TNFRSF17, IFI35, ADD2, PHLDA3, TRAF1, CEACAM8, AADAC, POLE2, SPRR1B, IL10RB, LSM1, PCNA, CADM1, UGT2B28, MPPED2, BID

Decreased expression (249):
MAPKAPK3, MAP7, ARHGAP29, NVL, DEGS1, LIMCH1, CGA, SCGB2A2, DNM1L, EPCAM, DCLK1, CHKB, TCTA, VEGFA, LSM5, IMPA2, SCGB1D2, SORBS2, AGTR1, ABCG1, PLAAT3, HMG20B, KRT18, HOOK2, MYO6,
YTHDF1, CLEC3B, PTP4A2, ACOX2, CA12, SFTPB, NUPR1, SLC3A1, MAPKAPK2, PMP22, SLCO3A1, STK26, CXCL14, DAB2, HSPB8, DDAH1, GATA2, NELL1, ADGRF5, SERPINI1, CX3CR1, RCAN2, NDRG1, RAP1GAP2, MTCL1,
SPRED2, YBX3, GOLGA8H, PLXND1, ABHD6, EFHD1, POSTN, HOPX, OSBPL10, SLC39A8, XIC, CXCL9, ABCA3, NEAT1, GAL, TUFT1, SFTPC, FOLR1, IGFBP6, KLF11, PRSS21, ITPR2, PRSS8, FLRT3, GATA3,
TFPI, NFIB, GRB10, TRPS1, TUBA4A, RHOB, ZNF395, PCOLCE2, OSR2, MAST4, AVL9, GRB7, SPOCK1, CLDN4, CALML5, SCGB2A1, GBE1, TOX3, TBXA2R, RETREG1, IRS2, NNMT, SPINT2, RFTN1, MAOB,
CACNA1D, ENAH, IRX5, LTF, RBPJ, SERPINA1, NHS, BSPRY, CLU, CPM, AHNAK2, ITPRID2, TMEM43, DLG5, PHF20, AZGP1, NELL2, CHP1, HLA-DQA1, LZTFL1, CD52, MMP1, DKFZP586I1420, ITPR1, TWSG1,
WDR6, LPCAT1, FBXO28, MACF1, BIN1, CXCL13, SLC16A6, CRLF1, SHB, YES1, CAPN2, SEMA6A, PLXNB1, NKX3-1, MSN, SFXN3, TP53BP1, LAMB2, PLPP2, DDR2, PDE2A, ANXA4, CPS1, GAB2, CYP27B1,
ENPP1, CACNA2D2, FAM110B, COX7A1, AQP3, TTC39A, NPR3, ITGA5, ADIRF, MTRR, CPNE1, ZDHHC11, AMACR, RGS5, CISH, GOLGA8A, CD93, COL4A3, CFD, TBL1X, SFN, CST6, RUFY3, GPX4, MICAL1,
F13A1, WDR7, HNMT, AMOTL2, DUSP2, RTN1, LARS2, TMSB15A, AHR, SMARCD3, EFNA1, KLF4, RIN2, ORAI3, CYP1B1, ZBTB35, PLAAT4, PDZK1, RBBP8, ADGRG1, MAPRE1, ENPP2, POLR2L, ADAMTS5, PKD1P1,
LIPG, GSE1, CXADR, ABCA2, TPSAB1, NDUFAF3, ATP2B4, STX3, CYB561, PHACTR2, BMERB1, RPS6KA2, MMP7, CRYBG1, SAV1, ERMP1, MFSD12, TSPO, AGT, ESYT1, PIEZO1, ADCY9, OBSL1, IP6K2, SH3BGRL,
PLPP3, PPFIA1, A2M, KLK3, DSG1, SS18L1, APPBP2, NKX2-1, DSC1, ARG2, PCK1, HERC2, SLC39A6, ARHGEF3, CDC42EP3, PKP2, NEDD4L, ERG, DKK1, NOTCH1, KLK5, LYN, GALNT7, LRP2
